Organism: Mus musculus
Source: Enrichr library RNAseq Automatic GEO Signatures Mouse
Set type: genes differentially expressed between conditions of a GEO RNA-seq study

Up-regulated or higher (250):
Adamts4, Trarg1, Gatm, Mylk2, Tspyl5, Gpc6, Peli2, Gm27233, Vezt, Lrfn2, P2ry14, Mcam, Alx4, Asb5, Rdh5, Or51a25, Aoc3, Stc2, Rbpms, Mef2c, Esam, Fam217b, Ccdc3, Daam2, Ntf3,
Dusp4, Ndrg2, Plxnd1, Mrgprh, Slco1c1, Cldn34d, Snrk, Pcdhb16, Mast4, Apold1, Niban1, Ano1, Entpd1, Ebf1, Usp13, Col19a1, Gstk1, Atp1b2, Astn1, Pakap, Col8a1, Myom1, Eef1akmt3, Sema7a, Plce1,
Nox4, Zfpm2, Ccdc88a, Phtf2, Begain, Ank2, Ptp4a3, Antxr1, Hbq1b, Rasal2, Klhl41, Hectd2, Pgf, Pcdhb14, Meox1, Or51e1, Pir, Gm6211, Tenm4, Dgkb, Cabp1, Gucy1a1, Pdzd2, Sema5b, Gpcpd1,
Nes, Rcan2, Atp10d, Emid1, Col4a1, Hecw2, Arhgef17, Gm3164, Sctr, Cdh2, Cacna1h, Coxfa4l2, Gucy1b1, Adap2, Ldb2, Mcpt1, Crip1, Bmp5, P3h2, Timp3, Rgs7bp, Mrgprf, Prkg1, Frmd4a, Ctnnd2,
Gucy1a2, Mamdc2, Angptl8, Ace2, Gja4, Mprip, Lrp8, Egflam, Spry4, Dgkh, Epas1, Stard9, Gm7832, Nhs, Parm1, Gm17132, Zfp459, Ttc28, Cbfa2t3, Slc43a2, Sparcl1, Olfml2a, BC027072, Peak1, Atp1a2,
Speg, Mtcl2, Cdh15, Nmnat2, Adcyap1r1, Sh3pxd2a, Heyl, Gm4862, Mmp11, Plcb1, Rgs4, Col4a2, Ets1, Inpp4b, AC152063.15, Pdgfrb, Rasl12, Rapgef2, Specc1, Dlc1, Fap, Gsg1l, Tgfb1i1, Pi15, Acan,
Stom, Syt5, Cacna1c, Zeb1, Msx1, Mpp2, Adam12, Slc7a2, Tnfrsf21, Inhba, Gramd4, Amph, Afap1l2, Col18a1, Kalrn, Klhl23, Gm16030, Filip1l, Rgs5, Cd93, Abcd2, Vmn2r15, Farp1, Lrrc32, Dock6,
Cd163, Kcna5, Abcc5, Map1a, Sox6, Mcf2, Nrp1, Nrep, Cx3cr1, Nrarp, Sox5, Crispld2, Plekhg2, Ednra, Dcbld2, Dclk1, Pcdhga3, Lingo1, Abcc9, Ripk3, Gjc1, Mob2, Cspg4, Pdgfb, Ccdc9b,
Slc38a11, Tpcn2, Itih3, Abcc8, Akap6, Slc51b, Hoxc5, Cdh13, Tbc1d1, Igfbp7, Nrip2, Map2, Or51a39, Hey2, Mmachc, Syt11, Tm4sf1, Nhsl2, Itga8, Sipa1l2, C1s1, Sema6d, Pld1, Notch3, Xirp1,
Apbb2, Gnb4, Casq2, Chrnb4, Or51f23b, Gdf11, Accsl, Septin4, Alms1-ps2, Ngf, Adcy3, Pcdhb13, Gcnt4, Pde5a, Tlx1, Slc6a17, Or51e2, Jag1, RP24-447D19.5, Dock10, Nat8, Gpc1, Adamts1, Mef2a, Pde3a

Down-regulated or lower (250):
9530002B09Rik, Abhd12, Acss1, Adgrf1, Adgrg7, Adh1, Adipor1, Agr2, AI661453, Akr1b1, Aldh6a1, Amd1, Amigo1, Ang, Anxa13, Arf4, Arfgef3, Arg2, Arhgap8, Arhgef5, Asnsd1, Atf6, Atp12a, Atp6v1c2, Azgp1,
B3gnt7, Bhlha15, Bmp7, Bmpr1b, C1rb, C3, Cab39l, Cachd1, Cadps2, Calr, Camsap3, Casz1, Cd24a, Cdh1, Ceacam1, Cep85, Chn2, Cldn3, Cldn4, Clic5, Creld2, Csrp1, Ctns, D630045J12Rik, Degs2,
Derl3, Dnajb9, Dnajc10, Dnajc3, Dsc2, Dsg2, Dsp, Edem1, Eef1a1, Egf, Ehf, Eif3f, Eif4ebp2, Elapor1, Epb41, Epb41l4b, Erbb3, Erlin1, Ern1, Esrp1, Ezr, Fam114a2, Fam174b, Fcgbpl1, Fcgbp, Fkbp11,
Fmo2, Foxa1, Fut2, Fut8, Gas1, Gata2, Gata3, Gfpt1, Glb1l2, Glb1l3, Glmp, Gm29563, Gm5733, Gpt2, Grhl1, Grhl2, Gsdma, Gstt3, Guk1, Hid1, Hoxb13, Hoxb9, Hsp90ab1, Hsp90b1, Hspa5,
Hyou1, Ibtk, Ift20, Ildr1, Ipmk, Irf6, Kcnk1, Kdf1, Krt14, Krt15, Krt19, Krt5, Lad1, Large2, Ldaf1, Lman1, Lratd2, Lrrc75b, Lsr, Magt1, Man1a, Man2a1, Mansc1, Marveld2, Met,
Mfsd6, Mia2, Mims2, Mindy1, Mlph, Mme, Mpped2, Mt2, Myo5c, Nucb1, Nxpe3, Ormdl2, Os9, Osbpl6, Ost4, P4hb, Pate14, Pate9, Patj, Pbsn, Pdcd4, Pdia3, Pdia4, Pgap2, Pgm2l1,
Plekha6, Plekhh1, Plekhs1, Plet1, Pmm2, Pof1b, Prdx6, Prkca, Prkci, Prlr, Prodh, Prom1, Ptges, Rab11fip1, Rab15, Rab27b, Rab3d, Ralbp1, Rasef, Rbm47, Dsc1, Rnase1, Rnf128, Rnf149, Rnf43,
Rpl10, Rpl10a, Rpl4, Rpl6, Rps23, Sack1b, Satb1, Sdc4, Sdf2l1, Sec61a1, Sel1l3, Semg1, Sgms2, Shroom3, Sidt1, Slc11a2, Slc16a10, Slc16a7, Slc18a1, Slc1a5, Slc35a3, Slc38a1, Slc38a10, Slc39a8, Slc44a3,
Slc44a4, Slc45a3, Slc6a2, Slc7a1, Slc7a4, Slc7a5, Slc7a8, Slc9a7, Smad9, Sord, Sorl1, Sox9, Spcs3, Spdef, Spint2, Srpra, Ssr2, Stat5a, Stxbp6, Syt7, Tbx3, Tcaf2, Tcaf3, Tes, Tgm4,
Tm9sf3, Tmbim6, Tmc4, Tmed10, Tmed3, Tmem183a, Tmem184a, Tmem238l, Tmem248, Tmem64, Tmem97, Tmprss2, Tmt1a, Tpt1-ps3, Tram1, Tspan1, Tst, Ttc39a, Tuba4a, Unc13b, Uso1, Wars1, Wee1, Yipf6

Set: Notch1 Synergizes Promoting Castration-Resistant GSE87448 3
Study: GSE87448
